Set: EMG1
Species: Homo sapiens
Database: Harmonizome dataset CM4AI KOLF21J CRISPRi Gene Perturbation Atlas
Description: EMG1 N1-specific pseudouridine methyltransferase. This gene encodes an essential, conserved eukaryotic protein involved in ribosome biogenesis. In yeast, the related protein is a component of the small subunit processome and is essential for biogenesis of the ribosomal 40S subunit. A mutation in this gene has been associated with Bowen-Conradi syndrome.[provided by RefSeq, May 2010] (NCBI Entrez Gene Database, 10436)
Set type: gene perturbation
Association: gene-gene perturbation associations by differential expression of gene A following perturbation of gene B
Measurement: gene expression by RNA-seq

Increased expression (370):
PACRG, TMEM167B, EPDR1, CELF1, GRID1, ABCB6, LPXN, SH3BP5L, RAB33A, NUDT16L1, PRIMPOL, MMRN2, INPP5K, SYNE1, FMO4, C2CD2L, GPX2, ZNF805, GRAMD1C, ACOT12, RUNDC3A, MELTF, LRP2BP, BBS2, ANKRD37,
LAMA4, CCDC157, PCDHA5, SLC5A8, DAG1, SLC17A7, LIF, CCDC192, RCN3, FAM151B, DGKG, SLC35F4, JAG2, SLC25A13, ZNF436, CCR10, SPDYA, SMC2, CNN3, PINX1, RPS6KB1, TMX4, MROH8, ZFAND2A, WDR24,
AOAH, NARS2, GPD1L, CFL1, RHNO1, TXN2, HDAC6, RAB27B, CACNA1F, HARBI1, RAB11A, ADSL, GLIPR1L1, SPACA6, TEP1, ARL8A, MMD, LRPPRC, CFHR4, RETSAT, ZNF597, DDX47, LRRD1, PDE6B, LHCGR,
KLF11, NTRK1, SOX8, ZNF284, ZNF517, NAPSA, ELF3, MAP3K6, SCARA5, DPF3, FSIP1, PARP3, PROB1, ACCS, PSMC2, IL17RC, AIFM3, NPSR1, NUDT4, TCL1A, SULT1A1, MANSC4, NCBP1, MSC, TNC,
XCL1, CIITA, ASPG, TMEM191C, DUSP19, SH2D5, ARK2N, SLC5A2, SPRY4, CDH6, ALG1L2, TOR4A, CTRL, LRRTM1, METRNL, PTX3, RSPH6A, CAPNS1, DEGS2, HYAL3, RNPS1, P4HA3, SLC23A1, DNAI1, EPCIP,
MTSS2, NAA80, CFAP410, PNMA8A, MCRIP1, SPATS1, CES4A, LINGO2, ZNF721, SND1, PANK4, LRTM3, SIM1, ANO9, ZMYM3, COMMD4, PROX1, LRRC51, ATP5MC1, THSD8, IL6ST-DT, SAXO4, SPMIP3, C1orf202, CLTRN,
CCDC196, TAFA1, ATP5MGL, NDUFAF8, DUSP29, SPACDR, GBA1, CLBA1, CFAP210, ATOSB, H2BC21, PELI3, GCSAM, KCND1, SLAMF6, EID1, TLR3, PARS2, CCDC92, TAB2, ATP12A, NR1I3, CYP2F1, FAM43B, FOSL2,
IRF4, SLC25A10, TMIE, TLE6, PTPRS, POMC, ARHGEF33, TBX6, LMTK1, LAMA5, RPS27A, STAC3, POU2F3, CDKL2, CNGA4, CSF1, SMC3, ASIC4, STARD7, FAM217A, ZMYND8, GJD2, HEBP1, CCK, FAU,
PCDHB14, VAMP5, LIMCH1, RPL7, CDHR2, DGCR6, KRT222, CXCR6, HCRT, EFCAB5, EXTL2, ZNF628, WFDC1, DRD3, CAGE1, CCDC22, GABRR1, MAMLD1, TREH, BAIAP2L2, OAZ3, SLC14A1, PAMR1, HILPDA, TM9SF3,
KPNA7, ZMYND10, IFIH1, AIDA, C4orf51, ACSM1, DNAJC28, CASS4, ZHX1, ALPK1, LLGL2, GAL3ST4, NANS, ACBD6, MRPL44, G0S2, AS3MT, TBC1D26, ARTN, SLC7A1, RIN1, RIN3, ABLIM3, CLUL1, ADAP1,
SLC25A34, CSDC2, OPTC, ADCY5, CFD, OR52N2, CCDC178, CHMP4C, SORBS1, BOC, ADAM11, CPN2, ADGRD2, DAPL1, NT5C1B, COL6A5, MRPL11, SCARF2, CER1, GRIN3A, PRIM1, CCDC184, SHISA4, ILDR2, SUPT4H1,
GSTA1, ANKRD53, ZGLP1, CD200R1, TF, SPEF2, PTPN20, SERPINI2, APBB1IP, WAS, PRDM16, MMP23B, AFF1, HBZ, RNF4, KHDRBS2, PNOC, NAPA, EIF1AX, ATP2A1, MYO1H, NPY, PLA2G10, CFAP57, RNF32,
MPP4, PLXNA3, PLXNA4, NUDT13, DPPA3, GCC1, FSCN3, MGARP, ABCG4, ADAMTSL4, CA7, RAPSN, MKX, FAM221B, OR1L8, TPMT, TRDN, CD63, CUBN, KHDC3L, RGPD3, FRRS1, ARRDC2, SHISA2, H2BC10,
ANKRD31, TRPM4, SYTL3, FOXO6, SLCO1C1, MLKL, BCL6B, TGM7, CD302, GCM2, PPFIBP2, PRAM1, ACKR3, ADAMTS8, PLGLB1, EPO, SEMA7A, PAPPA, CERCAM, SGSH, VWC2L, IQSEC3, SLIT1, DEF6, EYA4,
IDNK, TMEM184A, MAP3K8, BTBD19, OR14A2, IL17D, GLRA1, EI24, PPP1R3A, ANXA9, KCTD6, LAG3, PARK7, KIF3B, GPALPP1, ID3, MYL6, MYO6, NUDT5, ZNF565

Decreased expression (220):
CHN2, NEU3, TENM2, CASTOR2, EPPK1, LIG3, PREX1, OMA1, TMEM132A, AP4S1, EEF1AKMT4, CDO1, ZNF189, TTC5, ZNF239, BBC3, MTERF1, MMAB, SGIP1, HROB, MAN1C1, RNF144B, STON2, UBQLN2, MRPL48,
HDDC3, DACT1, SH2B2, DEXI, NUBPL, NEK6, RHOF, NCLN, CFTR, GNB1, NME3, TMEM143, NADSYN1, ALKBH8, ATP5ME, CTDSPL2, NFKBIE, NFKBIA, MET, USP49, TRUB2, KATNIP, TTC38, FAH, CCDC85C,
ZCCHC4, GPR176, MTFR2, SPAG1, NIPAL1, SPAG17, SPMIP5, ME1, NEDD4, FZR1, RNF138, EIF4E3, PCDH11X, EPS8L1, EFNA2, SEMA3D, DLC1, UTP11, PLEKHA8, KRCC1, NECAB3, ERO1B, KIF5A, BCS1L, LIX1L,
DPP7, PZP, ZNF74, ISG20, P4HA2, RTF2, RFTN1, SLC61A1, H4C6, NUDT4B, H3C7, STAG3, ORAI3, MISFA, FAAP100, ATPSCKMT, TMEM198, IL17RA, PRPF40B, PLAGL1, RAB9B, ZYX, MTMR14, HCN4, ZIC3,
PRSS16, GPATCH1, MCF2L2, MAPDA, PODXL, SLC9A5, PLCB3, SAMD14, PACSIN2, SRXN1, RDH5, ARMC7, RAB3D, MBNL3, MTRF1L, AP1G2, DYSF, PEX6, CRLF1, CCNG1, LRP10, APOLD1, HAUS7, PTPN9, ALPL,
COL28A1, UBE2D4, MAP3K12, DKK3, STK16, OTUD7A, CACTIN, MEPCE, SNRPB2, VSIG10L, PURG, ATL2, ARMCX1, RBSN, ACKR4, GDPD1, ABHD4, HBP1, ITM2C, OTUB1, SMU1, H6PD, WDR13, ZNF655, KLHL11,
RDM1, AMER1, GLT8D2, C3orf62, FUT2, BTG2, TEX14, RHBDL1, SPTY2D1, AP5B1, KLC3, USP18, USP16, RAB33B, PTPN1, EIF2S3, AGFG2, GNPNAT1, PRDM15, ARID5B, ASGR1, TMC7, DHX30, SP8, SLC10A3,
MTHFD2L, SNTG1, MAP3K4, ADAT2, TUSC2, NUP62CL, DDAH1, ARL4C, BIRC5, MSRB3, TNFRSF8, TNS1, AOX1, CD37, ADAMTS17, INTS9, MAK16, NOMO3, CD74, INPP5D, MVK, MAP3K15, FLII, DAB1, HNRNPL,
DDX39B, ERP44, UFM1, TRA2A, THAP7, QPCT, JAK2, GREB1L, ZNF180, DPYSL4, SLIT3, CHSY1, EPB41L4A, SFR1, EID2B, ZNF14, BOLA1, HRK, ANG, ROGDI
